Organism: Homo sapiens
Source: Harmonizome dataset LINCS L1000 CMAP Signatures of Differentially Expressed Genes for Small Molecules
Set type: small molecule perturbation
Association: gene-small molecule associations by differential expression of gene following small molecule perturbation
Measurement: gene expression by L1000 assay

Increased expression (52):
- 1060P11.3
- AK1 (adenylate kinase 1)
- ANOS1 (anosmin 1)
- ASPN (asporin)
- ATP6AP1 (ATPase H+ transporting accessory protein 1)
- BBLN (bublin coiled coil protein)
- BTK (Bruton tyrosine kinase)
- CD36 (CD36 molecule (CD36 blood group))
- CKB (creatine kinase B)
- COL10A1 (collagen type X alpha 1 chain)
- COL3A1 (collagen type III alpha 1 chain)
- COL5A2 (collagen type V alpha 2 chain)
- COL6A3 (collagen type VI alpha 3 chain)
- COMP (cartilage oligomeric matrix protein)
- DDX3Y (DEAD-box helicase 3 Y-linked)
- EDNRB (endothelin receptor type B)
- EEF1A2 (eukaryotic translation elongation factor 1 alpha 2)
- EGR1 (early growth response 1)
- EIF1AY (eukaryotic translation initiation factor 1A Y-linked)
- FABP4 (fatty acid binding protein 4)
- FASN (fatty acid synthase)
- FLNA (filamin A)
- KDM5D (lysine demethylase 5D)
- LAPTM4B (lysosomal protein transmembrane 4 beta)
- LOX (lysyl oxidase)
- LRBA (LPS responsive beige-like anchor protein)
- LRRC15 (leucine rich repeat containing 15)
- LUM (lumican)
- MAOA (monoamine oxidase A)
- MLANA (melan-A)
- MLF1 (myeloid leukemia factor 1)
- NELL2 (neural EGFL like 2)
- PECAM1 (platelet and endothelial cell adhesion molecule 1)
- POSTN (periostin)
- RAB31 (RAB31, member RAS oncogene family)
- RPS4Y1 (ribosomal protein S4 Y-linked 1)
- SCNN1A (sodium channel epithelial 1 subunit alpha)
- SERPINF1 (serpin family F member 1)
- SLC16A6 (solute carrier family 16 member 6)
- SLC39A6 (solute carrier family 39 member 6)
- SORD (sorbitol dehydrogenase)
- STEAP1 (STEAP family member 1)
- STXBP1 (syntaxin binding protein 1)
- STXBP2 (syntaxin binding protein 2)
- TCTA (T cell leukemia translocation altered)
- TIMP3 (TIMP metallopeptidase inhibitor 3)
- TM7SF2 (transmembrane 7 superfamily member 2)
- TMSB15A (thymosin beta 15A)
- TXNL4A (thioredoxin like 4A)
- TYR (tyrosinase)
- WDR7 (WD repeat domain 7)
- WSB2 (WD repeat and SOCS box containing 2)

Decreased expression (103):
CLP1, ETS2, NR3C1, CDCA4, SAP30, DUSP6, FEZ1, PLK2, ADRB2, ARID4B, RGS2, TCF7L2, PFKFB3, RYBP, PMAIP1, TARP, TLE1, EED, NET1, CCNF, DEFB1, RARRES1, ADM, FZD7, CD24,
MYC, TSC22D2, MYBL1, PCDH9, CDKN1B, OAT, POLR1C, RPP38, HOXA5, INTS6, PDGFA, SPP1, HSPA6, CHI3L1, KLK5, IKZF1, IVNS1ABP, PTGER4, PDE4B, CLU, DKK1, OBI1, PLAGL1, GATA6, SUV39H1,
GADD45B, TLR4, SOX4, CEBPD, TP53BP2, GADD45A, CHORDC1, IER5, GCH1, NRIP1, DNAJB1, BID, ADD3, KRT14, PMM2, CP, SRSF7, CASP10, ARHGEF3, HSPH1, CEBPG, SLC30A1, C4BPA, ISG20L2, DYRK2,
ZFP36L2, AHR, TIPARP, RBM39, RRS1, SESN1, RBM15, PTHLH, BAMBI, NFIL3, WEE1, ZNF22, KRT23, TSPYL5, KCTD12, HOXA10, CDC25A, KIF5C, AKR1C3, SGK1, XBP1, XIST, DDIT4, GABRP, CLK4,
KIN, SPRY2, VNN1

Gene list: BRD-K19220233_JNK-9L_MCF10A_3_h_3.33_um
